Set: TCF25
Species: Homo sapiens
Database: Harmonizome dataset LINCS L1000 CMAP CRISPR Knockout Consensus Signatures
Description: transcription factor 25 (basic helix-loop-helix). TCF25 is a member of the basic helix-loop-helix (bHLH) family of transcription factors that are important in embryonic development (Steen and Lindholm, 2008 [PubMed 18068114]).[supplied by OMIM, Sep 2008] (NCBI Entrez Gene Database, 22980)
Link: https://ncbi.nlm.nih.gov/gene/22980
Set type: gene perturbation
Association: gene-gene associations by differential expression of gene A following perturbation of gene B
Measurement: gene expression by L1000 assay

Increased expression (249):
FABP4, MAP7, HOPX, CD36, S100P, AQP3, SCGB2A2, CASP10, CA2, CXCL14, NPY1R, XIC, POLG2, TFF1, AQP1, MGLL, TCIM, SLC39A8, MAGEA3, PROM1, CSTA, RGS5, HBB, FXYD3, SPARCL1,
TSPAN13, SLC1A1, SCUBE2, ATF3, MFAP5, GREM1, LGALS13, APOD, EPCAM, CD93, ASPN, TACSTD2, IFI27, TFAP2C, LMO2, COL15A1, S100A8, PIP, LAMP5, ABLIM1, ESR1, SCGB1D2, CALML5, DNAJC12, QPCT,
COL14A1, ADIRF, SERPINB5, TSPAN7, AREG, CDH3, GALC, NDNF, ARHGEF3, KRT15, AGR2, THBS2, KRT14, CDH5, HSPB8, AHR, DCN, MAGEA12, LCP1, CLIC5, MREG, FILIP1L, MSLN, PDGFRL, ELF5,
SMC1A, NTRK2, VAMP8, ADH1B, HEPH, SPINK2, BHLHE41, ALDH1A1, TPPP3, PLCB1, TSPYL5, PELI1, ETNK1, PLAT, CTSK, PIP5K1B, SFRP1, SIK1, RAPGEF5, HOXB7, SGK1, PODXL, SPINT2, RRAGD, AEBP1,
S100A7, FABP5, ISG20, EDN3, SERINC5, HSPA1A, ADGRG6, KLF4, FZD6, BEX4, TJP2, CHRDL1, TFF3, PTGER4, AMDHD2, S100A9, ECM2, APOLD1, S100A14, SRPX, CTSD, GRB7, ESRP1, ACP5, TGFA,
LAMP3, PBX1, HMGCS2, TNFAIP3, LMCD1, MYH11, NRCAM, VWF, LAMA5, IL6, KIAA0040, ZNF165, S100A12, MMP7, FBLN2, TRIM16, ADAT1, PDLIM3, FGFR3, SMPDL3A, SLC31A2, HOXC6, GCH1, LYPD3, THBD,
IRS2, PDZK1, DPT, CYP4B1, TNFRSF17, ZNF267, CILP, TBC1D9, GUCY1A1, GAREM1, NPAS2, MEOX1, CCNA2, FRZB, HSPA2, MAGEA1, AOC3, DNAJC1, GOLGA8H, ICAM2, ZSCAN18, ELF1, CEACAM6, ADGRF5, HTATIP2,
CLDN5, RAB5A, LOC105375355, IGF1, IL1B, ANOS1, BMP7, DDX3X, PTK6, GPRC5A, PDGFRA, ATG3, RAB21, ITIH5, INAVA, SYNGR3, TMEM45A, SPAG6, SEMA6A, PPM1D, EEF1A2, BGN, ARHGAP29, SPINT1, PTEN,
PPL, RCAN1, KRT13, HHEX, TFRC, OLFML1, ZDHHC11, VEGFD, DCLK1, IER5, IFNGR1, COL10A1, TENT5C, VCAM1, KANK1, ERG, GEM, WWC1, ADRA2A, PALLD, RASSF2, TENT5A, NDN, EHF, FZD10,
CST1, CLEC2B, ABCA3, DYNLL1, DUSP5, NEDD9, CCL19, EGR2, HECA, PLN, ENPEP, FEZ1, RNF144A, SLC30A1, IL20RA, TMEM100, RTN1, PEG3, PPARG, SMAD2, SELL, FGF13, ADIPOQ, FMO1

Decreased expression (250):
TIMM22, SIRT3, RPS4Y1, EIF1AY, CHI3L1, KDM5D, GAPDH, MAMLD1, ARHGEF12, IFITM2, IFITM3, PGGHG, DDX3Y, EPHB2, TGFBI, EPHX1, MXRA7, PAK1, APOBEC3G, NPY, IGFBP5, FSTL1, H1-0, CP, ANPEP,
CRLF1, HP, RNF167, SELENOP, ZDHHC6, CNTN1, FBN2, CLNS1A, IFI44L, SMARCA1, ALDH2, PKM, USP9Y, IKZF1, EFEMP1, KCTD14, GPX1, MET, PLOD2, PRKCA, CORO2B, ZBTB18, FGA, FGG, S100A2,
CD151, ABCC3, CD2, AUTS2, NUMA1, NNAT, CNN3, NDRG1, WNT5B, IFITM1, STEAP3, RIC8A, DENND2B, HNMT, PPME1, CS, GLO1, ANO10, POPDC3, NDP, AAMDC, TBL1X, PITX1, SLC16A3, POLR2L,
TSPOAP1, ZIC1, ASPH, SUN2, HACD3, CAPZB, DIRAS3, IDO1, TUBB4B, UCHL1, ALB, CDA, REEP5, RBPJ, PIMREG, NQO1, FOXG1, ORM1, BDKRB1, RPL10, CYP17A1, AGAP1, SIX1, PSRC1, COL1A2,
PGAM1, VAMP1, TIMP1, AURKB, LGALS3, ALG8, TUBA4A, STX1A, RTL8C, COL6A1, EYA2, CTSB, TTLL1, GLUL, ADGRE1, IPO13, KCNN1, ITIH2, GLI3, PRDX2, CAMK1, AHDC1, ASGR2, ADORA2B, CIT,
ARHGAP22, ALOX5, SERPING1, STC1, MT1E, SLC4A3, MYL11, SLC16A2, SYT11, MMP12, IL7R, ACSM5, PHLDA2, IGFBP6, KIF21B, CD81, H2AX, VTCN1, GSTT1, TTC38, BST2, MYBL1, MPP1, RCBTB2, CHEK2,
IGFBP2, STAC, CDH2, BPIFA1, BTF3P11, SNTA1, LDOC1, ZNF22, LTA4H, GSTT2, TPX2, BIN1, SH3BP4, SERPINA7, RAB6A, PRPF8, SLC37A4, UBB, AKR1B1, BTN3A1, GABRE, NTS, NMT2, PSG5, USP47,
STX10, PDE5A, MRPS16, FRS2, SMCO4, HSPB6, MLF2, CHAC1, GLIPR1, TUBB3, ENO2, PAPOLA, SUOX, CD4, PPP3CB, VPREB3, IL2RB, CYP11A1, GANAB, CDH4, LGR4, MIA3, ADAM19, RPL26, TTTY15,
CDHR1, RBMS3, RGN, TNFSF12, SND1, SKP2, RBFOX2, PDE4A, PTMS, CDC42BPA, CALR, KCNMA1, GTSE1, BCS1L, SRSF5, S100A11, TUBB2A, S100A6, PACSIN2, RANBP1, PYGL, MYL6, PDLIM7, CD19, C2CD3,
PFKP, PEG10, HPX, APOA2, ACO1, HMGB1, SIX2, WFDC2, CBFA2T2, BHMT2, FAM171A1, RAD21, CNPY3, CXCR3, HAL, AHSG, COL9A2, SRSF1, GTF2IRD1, RAB6B, HNRNPUL2, MT2A, CKM, YWHAZ, SNRPA
